Silenced gene: UBP1
Species: Homo sapiens
Database: CM4AI KOLF21J CRISPRi Gene Perturbation Atlas, Harmonizome

Up-regulated genes (239):
ABCA13, ABCA6, ABHD16A, ABHD17B, ADAMTS1, ADAT3, AGAP2, ALX3, AMBP, AMZ1, ANGPT4, ANKRD42, ART1, ATP13A5, AWAT1, B3GNT6, BCAS2, BCKDHB, BGN, BICDL2, BMX, BNC2, BSX, BTNL8, C17orf107,
C8orf89, CA5A, CBLN3, CCDC14, CCR9, CD274, CD8A, CD8B2, CDH15, CDHR5, CDNF, CFAP36, CFB, CFHR3, CIITA, CIROZ, CLCNKA, CNGB1, CORO6, CRIPTO, CRYGS, CSNK2A2, CXCL2, CXCR5, CYP7B1,
CYS1, DCAF12L2, DCHS1, DDX43, DGKZ, DMBT1, DMBX1, DNA2, DNAH12, DNAJA1, DRD3, EDAR, EFCC1, EGR2, EGR3, EIF3CL, ELAVL4, EMP1, ENO1, ERBB3, ERCC8, ERICH6B, ERMN, EVPL, F2RL2,
F5, FAM178B, FAM90A1, FITM1, FMO2, GABRA4, GBP6, GHRH, GJB6, GNG5B, GOLGA6A, GOLGA6L7, GPR180, GPR68, GSC, GSDMC, GUCY2F, H1-2, HAO2, HBA1, HES7, HLX, HNRNPUL2, ID4, IER5L,
IL12RB1, IRF2BP2, ITGAM, ITGB7, JADE1, KCTD3, KLHL35, KLK12, KRABD1, KREMEN2, KTN1, LAMTOR3, LANCL3, LGMN, LPA, LRRC36, LRRC70, LRRC73, LRRK1, LST1, MAGEB1, MAP3K7CL, MNX1, MORC1, MPIG6B,
MPPED2, MT1H, MT1M, MUCL1, MYOCOS, NANOGNB, NELL1, NFIC, NPC1L1, NPFF, NPY2R, NR1I3, NSMCE2, NT5DC4, OLFML1, OLIG3, OPN4, OR1R1, OSR1, OSR2, OTOP2, OVCH2, OXER1, PAX6, PAX9,
PCDH1, PCDH12, PCDHAC2, PCDHGB3, PDF, PENK, PHOSPHO1, PITX3, PLA1A, PLCD4, PLCXD3, PLEK2, POU2AF2, PPEF2, PPP1R10, PROM2, PRR20G, QRFP, RAET1E, RASSF6, RBBP8NL, RIN1, RNASE9, ROPN1L, RRP15,
RSPH10B, RTBDN, RUFY4, RXFP4, SEPTIN14, SETSIP, SGCA, SHOX, SIPA1L2, SKI, SLC18A1, SLC22A7, SLC28A2, SLC2A2, SLC38A3, SLC7A5, SMIM22, SMIM41, SMPD3, SOX7, SPMAP2L, SRPK3, ST6GAL1, STRC, STX11,
SUCO, SUSD2, SYT16, SYTL4, TBX10, TBX15, TBX3, TDRD9, TEDC1, TEX22, TEX261, TMEM150A, TMEM270, TMEM69, TMEM82, TMEM86A, TMPRSS11A, TNS3, TP63, TRIM28, TRIM38, TRPC7, TRPV5, TTC39C, UBC,
UBE2NL, UBXN10, UGT1A8, ULBP1, VSTM2A, VWC2L, WFDC11, WNK4, XK, XKR3, ZNF248, ZNF285, ZNF831, ZP2
